Organism: Homo sapiens
Source: Harmonizome dataset LINCS L1000 CMAP Chemical Perturbation Consensus Signatures
Set type: small molecule perturbation
Association: gene-small molecule associations by differential expression of gene following small molecule perturbation
Measurement: gene expression by L1000 assay

Increased expression (216):
RRN3, EIF4H, PAPOLA, PARP8, COL4A1, CEBPB, ARCN1, APC, PRSS8, PLEK2, AHCTF1, BPGM, GNB1, ARF1, GSPT1, ERCC6L, TXNRD1, MED17, ZFAND5, ZPR1, CHFR, LTA4H, ZNF197, KLF2, PICALM,
NCKAP1, FCHSD2, OLFML2A, PAPPA2, PTPN11, VCL, NSD3, INTS6, KCMF1, STXBP1, ACTR3, TAT, FNBP1, DDAH1, KPNA4, GRIA2, ADGRL4, PLOD2, TMED7, SH3GL2, HAS1, CSRP1, FOXN1, DIAPH1, ACSM5,
ESM1, ARHGEF12, HES1, FXYD6, UGGT2, CHMP3, ZNF250, SPATS2L, CAMP, SENP6, STAT1, CDR2, TBC1D4, WAC, EIF2AK3, FXR2, RELA, SLC7A5, CDC27, SYNCRIP, METRN, CEACAM8, DNAJA1, ACBD3, ITM2B,
B4GALT3, TRIP11, CDA, ZFX, COXFA4L2, RBBP6, NUDT7, MTARC1, ANKRD12, FERMT2, UBR7, STAM, SMC6, ELOA, CYP3A4, WDR1, MMP8, WDR82, GNE, TOP1, SOWAHC, CDYL, STRAP, TNFAIP1, EXD2,
BPI, ZFR, MTMR12, ZNF43, DEFA4, PBRM1, CCDC88C, CENPE, ZBED4, NUCLEOLIN, RAB1B, ODC1, SALL1, EGOT, YRDC, R3HDM1, IFI30, RALBP1, YME1L1, TNFRSF12A, TNFAIP3, MORF4L2, CEP290, CNR1, UBXN2B,
MAPKAPK2, GPR135, BIRC2, ZNF202, CA14, CAMSAP1, SLC22A1, SDCBP, ZRSR2, TRIM24, CYP3A43, UTP18, ATM, SMAD7, KDELR2, ZNF468, RSL1D1, KDELR3, PRPS1, RFC1, RAB7A, INTS3, CLDN4, NEK11, CTNNAL1,
LGR5, SOX9, EI24, LIPG, P3H2, CEP104, NIPBL, STAU1, KLHL21, ZNF253, MEF2A, FCER1G, RSU1, USP7, PCNX4, KCTD5, CKAP4, RAP2A, RNASE3, NTN1, GLI3, KRT37, MYL10, TOPORS, ATP2C1,
FUS, POLR2C, SLC25A15, MAP2K1, SNRNP200, IPO5, VAMP3, SPTLC2, BMP2, PEX19, LTF, RHOA, XBP1, PGF, PTPN12, H2AZ1, MEX3C, ACTR2, TBC1D1, COTL1, TEX15, PCBP1, P4HA1, DHX15, ATF6,
MTHFD1, PARN, RAB6A, TMEM45A, MYL12A, WAPL, RCOR1, HSP90B1, CMPK1, USO1, STIM1, DDX27, SPHK1, ARF4, SPP2, DAP

Decreased expression (265):
NBR2, RBPJL, NUP93, NFYC, FDXR, LSM6, HOXC6, TMEM143, LIMK2, MAP3K12, TNFRSF8, CBY1, OSGEP, FBXW4P1, LAGE3, CYBC1, LDB1, MFSD11, ANXA9, USP9Y, ZMAT3, RAE1, PKLR, OR51E2, DAPP1,
RWDD2B, LY6E, TJP3, PKD1L1-AS1, PCSK5, MBD1, PRR15L, HOXC4, ZBTB24, LYRM9, PIWIL2, B4GAT1, ASIC2, HESX1, UTY, POLR3C, PODNL1, MXD3, FAM174B, DPEP3, TRIM32, CHMP6, RAPGEF3, DCAF7, NUP214,
RPL10, SNCG, SEZ6L2, OBP2A, GTPBP8, ZBTB44, RAB8B, LACTB2, PIGZ, PTPRU, MSC, ETV5, ZNF629, GRM4, PLPPR4, NDUFC1, SLC6A11, PRPH2, NT5C, SKIC8, SLC16A8, ERAP2, VPS72, DGCR6L, FRK,
PSPN, SLC25A23, ST8SIA4, POU2F1, PTGS2, MRPS7, FBXW12, ATP5PO, TUBB4A, SREBF1, ALPK1, NEK3, PTGIR, IQSEC3, KDM5D, ATP6V0B, MYRF, SERPINA5, CFH, STON1, CIRBP, COMMD4, NKIRAS2, ACVRL1, GINS1,
DDX3Y, ALPI, MTCL2, DUS2, BOLA1, NUDT6, RBMX2, TMEM94, ARHGDIG, OXLD1, PCBD1, MTUS1, FAT2, TNK2, PRSS12, SCNN1A, EPO, APOBEC3F, LSP1, MUC16, LRRC40, FCHO1, MDM2, ZNF821, COMMD9,
PPIC, BCL9, WDR41, DECR1, SMPD2, RLN1, PKD2L1, MRPS11, GABRE, TAOK1, ZSCAN2, TMSB4Y, EFHC1, NAA10, POLR1B, TRMO, SHOX2, EIF1AY, PPCS, APOBEC3C, TRAPPC6A, FAABTP, NOD2, KLHL28, H2AC25,
DGKA, HOXD1, MRPL58, FGF20, NUDT2, PLSCR1, AMDHD2, TP53I3, NIPSNAP1, ADGRL1, THAP7, MRPL48, ZNF701, BDNF, WDR73, PEX11B, NPY6RP, PAFAH1B3, SLC24A1, IL15, SPON2, PGAP4, SLC34A2, PNPO, FANCA,
HAUS2, EPB41L1, GTF2E1, ZNF587, KRR1, IL12A, MECP2, MEGF6, RHO, HMGCL, ZNF816, PSG1, STRADA, IGF2BP3, CNOT6, SLC6A2, RMND1, AAAS, NHERF4, HTR3A, CCDC40, KLHL29, SLC6A7, CRABP2, NDUFAF3,
ZNF160, SNUPN, IL18, DHX58, RAB21, PLD1, MYG1, CXADR, MAPK9, PGS1, CETN3, PLSCR2, SHC3, ERI3, KIF26B, PMS2P5, STIMATE, RTL8A, NRIP2, SPIDR, RPL10A, ZNF767P, MSMB, C22orf31, MATN2,
OR2C1, MYCBP, GATB, STAT4, TREX2, S1PR4, TUBA3D, SLC35H1, ATG3, CEND1, PADI3, BAG1, NUP85, LPAR1, ZMYND8, PECR, TFCP2L1, PARD6A, PIK3C2B, ODAD2, SLC35F6, ARHGEF3, CETN2, TERF1, BCL2L10,
DIP2A, TAF6L, DNPEP, RBX1, ATP9A, CLN8, JMJD7, ABHD11, TMEM134, TRAPPC13, TPGS2, MAB21L1, MKKS, GEMIN2, HAUS7

Set: BRD-K35347834
